Organism: Homo sapiens
Source: Enrichr library LINCS L1000 Chem Pert
Set type: genes differentially expressed after treatment with a drug or compound
Resource: https://clue.io/

Up-regulated or higher (55):
- ADCK2 (aarF domain containing kinase 2)
- ADCYAP1 (adenylate cyclase activating polypeptide 1)
- ADH5 (alcohol dehydrogenase 5 (class III), chi polypeptide)
- AKT1 (AKT serine/threonine kinase 1)
- ANKRD12 (ankyrin repeat domain 12)
- APIP (APAF1 interacting protein)
- APOE (apolipoprotein E)
- ASCL1 (achaete-scute family bHLH transcription factor 1)
- ASF1A (anti-silencing function 1A histone chaperone)
- BABAM2 (BRISC and BRCA1 A complex member 2)
- C5 (complement C5)
- CACNA1I (calcium voltage-gated channel subunit alpha1 I)
- CAPN10 (calpain 10)
- CAPRIN1 (cell cycle associated protein 1)
- CASKIN2 (CASK interacting protein 2)
- CCDC144A (coiled-coil domain containing 144A)
- CCNA2 (cyclin A2)
- CDHR1 (cadherin related family member 1)
- CDKN2D (cyclin dependent kinase inhibitor 2D)
- CEP97 (centrosomal protein 97)
- CLN3 (CLN3 lysosomal/endosomal transmembrane protein, battenin)
- CYP2D6 (cytochrome P450 family 2 subfamily D member 6 (gene/pseudogene))
- DDR2 (discoidin domain receptor tyrosine kinase 2)
- EP300 (EP300 lysine acetyltransferase)
- EPCAM (epithelial cell adhesion molecule)
- EPHA3 (EPH receptor A3)
- ERLIN1 (ER lipid raft associated 1)
- ESR1 (estrogen receptor 1)
- ESYT1 (extended synaptotagmin 1)
- ETAA1 (ETAA1 activator of ATR kinase)
- FGA (fibrinogen alpha chain)
- GCAT (glycine C-acetyltransferase)
- GYS1 (glycogen synthase 1)
- HSD17B11 (hydroxysteroid 17-beta dehydrogenase 11)
- INVS (inversin)
- IQGAP1 (IQ motif containing GTPase activating protein 1)
- ITIH3 (inter-alpha-trypsin inhibitor heavy chain 3)
- JUN (Jun proto-oncogene, AP-1 transcription factor subunit)
- MELK (maternal embryonic leucine zipper kinase)
- MEST (mesoderm specific transcript)
- MNAT1 (MNAT1 component of CDK activating kinase)
- NPHP4 (nephrocystin 4)
- PDLIM1 (PDZ and LIM domain 1)
- PLS1 (plastin 1)
- PLXNA1 (plexin A1)
- PRKAG2 (protein kinase AMP-activated non-catalytic subunit gamma 2)
- PTK2B (protein tyrosine kinase 2 beta)
- RBM15B (RNA binding motif protein 15B)
- RC3H2 (ring finger and CCCH-type domains 2)
- RFX1 (regulatory factor X1)
- RNASEH2A (ribonuclease H2 subunit A)
- SERPINB13 (serpin family B member 13)
- SRPK3 (SRSF protein kinase 3)
- SYNGR3 (synaptogyrin 3)
- XBP1 (X-box binding protein 1)

Down-regulated or lower (26):
HMGCR, CDHR5, DNAJC9, C6orf62, CPNE3, CMPK1, H2AC6, ARSD, CMA1, CPOX, APC2, HTR3A, BCL6, CTTN, CNOT4, SRC, CCT8L2, IFFO1, PLXND1, NIBAN1, EIF4EBP1, EED, CACNG2, AKR1B1, MROH9,
CR2

Gene list: CPC019 VCAP 24H-BRD-K98834634-10.0
